Gene list: Larotrectinib sulfate_HEC-1-A
Species: Homo sapiens
Database: Harmonizome dataset Tahoe Therapeutics Tahoe 100M Perturbation Atlas
Description: Larotrectinib sulfate perturbation in HEC-1-A cell line (Tahoe Therapeutics)
Set type: drug perturbation
Association: gene-drug perturbation associations by differential expression of gene following drug perturbation
Measurement: gene expression by RNA-seq

Increased expression (100):
- MYH9 (myosin heavy chain 9)
- LAMB3 (laminin subunit beta 3)
- GBE1 (1,4-alpha-glucan branching enzyme 1)
- MT2A (metallothionein 2A)
- LAMC2 (laminin subunit gamma 2)
- PPP1R15A (protein phosphatase 1 regulatory subunit 15A)
- FLNA (filamin A)
- KTN1 (kinectin 1)
- GOLGA4 (golgin A4)
- NPM1 (nucleophosmin 1)
- RPS6 (ribosomal protein S6)
- EEF1G (eukaryotic translation elongation factor 1 gamma)
- SEPTIN9 (septin 9)
- HNRNPA1 (heterogeneous nuclear ribonucleoprotein A1)
- FNIP1 (folliculin interacting protein 1)
- ANKRD36 (ankyrin repeat domain 36)
- MACF1 (microtubule actin crosslinking factor 1)
- SPTBN1 (spectrin beta, non-erythrocytic 1)
- ITGA3 (integrin subunit alpha 3)
- RPS3 (ribosomal protein S3)
- APLP2 (amyloid beta precursor like protein 2)
- AKAP12 (A-kinase anchoring protein 12)
- P4HA1 (prolyl 4-hydroxylase subunit alpha 1)
- EIF4A2 (eukaryotic translation initiation factor 4A2)
- RPL14 (ribosomal protein L14)
- ITGA2 (integrin subunit alpha 2)
- FLNB (filamin B)
- SET (SET nuclear proto-oncogene)
- KRT7 (keratin 7)
- TNIP1 (TNFAIP3 interacting protein 1)
- OPTN (optineurin)
- ZFP36L1 (ZFP36 like 1 zinc finger CCCH-type)
- AXL (AXL receptor tyrosine kinase)
- CREBRF (CREB3 regulatory factor)
- BNIP3L (BCL2 interacting protein 3 like)
- TMF1 (TATA element modulatory factor 1)
- HSPA8 (heat shock protein family A (Hsp70) member 8)
- PHF3 (PHD finger protein 3)
- ERRFI1 (ERBB receptor feedback inhibitor 1)
- CD47 (CD47 molecule)
- PCBP2 (poly(rC) binding protein 2)
- SKAP2 (src kinase associated phosphoprotein 2)
- OGA (O-GlcNAcase)
- B2M (beta-2-microglobulin)
- RIOK3 (RIO kinase 3)
- DCBLD2 (discoidin, CUB and LCCL domain containing 2)
- DHRS3 (dehydrogenase/reductase 3)
- APP (amyloid beta precursor protein)
- CD44 (CD44 molecule (IN blood group))
- SFTPA2 (surfactant protein A2)
- HDGF (heparin binding growth factor)
- PABPC1 (poly(A) binding protein cytoplasmic 1)
- KDM3A (lysine demethylase 3A)
- FOXP1 (forkhead box P1)
- EIF4B (eukaryotic translation initiation factor 4B)
- BNIP3 (BCL2 interacting protein 3)
- MTR (5-methyltetrahydrofolate-homocysteine methyltransferase)
- SERINC1 (serine incorporator 1)
- DSPP (dentin sialophosphoprotein)
- HNRNPDL (heterogeneous nuclear ribonucleoprotein D like)
- CNBP (CCHC-type zinc finger nucleic acid binding protein)
- UBA6 (ubiquitin like modifier activating enzyme 6)
- RPL3 (ribosomal protein L3)
- TAPBP (TAP binding protein)
- TMA7 (translation machinery associated 7 homolog)
- NCKAP1 (NCK associated protein 1)
- RALGAPA2 (Ral GTPase activating protein catalytic subunit alpha 2)
- TOP2A (DNA topoisomerase II alpha)
- CDCP1 (CUB domain containing protein 1)
- EZR (ezrin)
- PDE10A (phosphodiesterase 10A)
- PTPRF (protein tyrosine phosphatase receptor type F)
- TNKS (tankyrase)
- DHX40 (DEAH-box helicase 40)
- PLEKHA2 (pleckstrin homology domain containing A2)
- CENPF (centromere protein F)
- TMBIM6 (transmembrane BAX inhibitor motif containing 6)
- FN1 (fibronectin 1)
- AKAP9 (A-kinase anchoring protein 9)
- RPL13A (ribosomal protein L13a)
- YEATS2 (YEATS domain containing 2)
- ECPAS (Ecm29 proteasome adaptor and scaffold)
- KRT18 (keratin 18)
- GOLGB1 (golgin B1)
- HSP90AB1 (heat shock protein 90 alpha family class B member 1)
- PNN (pinin, desmosome associated protein)
- SCRN1 (secernin 1)
- ANKRD36B (ankyrin repeat domain 36B)
- FAM13A (family with sequence similarity 13 member A)
- SUPT5H (SPT5 homolog, DSIF elongation factor subunit)
- GULP1 (GULP PTB domain containing engulfment adaptor 1)
- SHB (SH2 domain containing adaptor protein B)
- ARHGEF28 (Rho guanine nucleotide exchange factor 28)
- SPTAN1 (spectrin alpha, non-erythrocytic 1)
- GALNT12 (polypeptide N-acetylgalactosaminyltransferase 12)
- DNAJC7 (DnaJ heat shock protein family (Hsp40) member C7)
- VIM (vimentin)
- BHLHE40 (basic helix-loop-helix family member e40)
- MYEOV (myeloma overexpressed)
- PALM2AKAP2 (PALM2 and AKAP2 fusion)

Decreased expression (100):
- GAPDH (glyceraldehyde-3-phosphate dehydrogenase)
- HSP90AA1 (heat shock protein 90 alpha family class A member 1)
- ALCAM (activated leukocyte cell adhesion molecule)
- ASPH (aspartate beta-hydroxylase)
- HSPA5 (heat shock protein family A (Hsp70) member 5)
- TMSB10 (thymosin beta 10)
- UBE2E2 (ubiquitin conjugating enzyme E2 E2)
- GNB1 (G protein subunit beta 1)
- RHEX (regulator of hemoglobinization and erythroid cell expansion)
- WWC1 (WW and C2 domain containing 1)
- ANXA2 (annexin A2)
- PCSK5 (proprotein convertase subtilisin/kexin type 5)
- BRIP1 (BRCA1 interacting DNA helicase 1)
- FTL (ferritin light chain)
- ANKRD17 (ankyrin repeat domain 17)
- CCDC138 (coiled-coil domain containing 138)
- NF1 (neurofibromin 1)
- CCND1 (cyclin D1)
- RFC3 (replication factor C subunit 3)
- NUFIP2 (nuclear FMR1 interacting protein 2)
- TPT1 (tumor protein, translationally-controlled 1)
- ITGB8 (integrin subunit beta 8)
- IGFBP3 (insulin like growth factor binding protein 3)
- ECT2 (epithelial cell transforming 2)
- TJP1 (tight junction protein 1)
- INTS6 (integrator complex subunit 6)
- UBE2D2 (ubiquitin conjugating enzyme E2 D2)
- RPL35A (ribosomal protein L35a)
- ARIH1 (ariadne RBR E3 ubiquitin protein ligase 1)
- PLCB4 (phospholipase C beta 4)
- SVIL (supervillin)
- PKM (pyruvate kinase M1/2)
- FUS (FUS DNA/RNA binding protein)
- ZSWIM6 (zinc finger SWIM-type containing 6)
- ATG7 (autophagy related 7)
- SMC4 (structural maintenance of chromosomes 4)
- TBL1XR1 (TBL1X/Y related 1)
- DLG1 (discs large MAGUK scaffold protein 1)
- SIPA1L3 (signal induced proliferation associated 1 like 3)
- MAP4 (microtubule associated protein 4)
- PAX8 (paired box 8)
- TXNRD1 (thioredoxin reductase 1)
- HELLS (helicase, lymphoid specific)
- RPS24 (ribosomal protein S24)
- RPLP1 (ribosomal protein lateral stalk subunit P1)
- MKLN1 (muskelin 1)
- DIAPH3 (diaphanous related formin 3)
- VDAC1 (voltage dependent anion channel 1)
- ACACA (acetyl-CoA carboxylase alpha)
- DPP4 (dipeptidyl peptidase 4)
- ZNF644 (zinc finger protein 644)
- TNFRSF10B (TNF receptor superfamily member 10b)
- ACTN4 (actinin alpha 4)
- IARS1 (isoleucyl-tRNA synthetase 1)
- G3BP1 (G3BP stress granule assembly factor 1)
- HNRNPD (heterogeneous nuclear ribonucleoprotein D)
- ZNF207 (zinc finger protein 207)
- EREG (epiregulin)
- DDX5 (DEAD-box helicase 5)
- RTN3 (reticulon 3)
- ACTG1 (actin gamma 1)
- HMGB1 (high mobility group box 1)
- S100A10 (S100 calcium binding protein A10)
- TUBB4B (tubulin beta 4B class IVb)
- EPB41L2 (erythrocyte membrane protein band 4.1 like 2)
- DSCAML1 (DS cell adhesion molecule like 1)
- EPB41L5 (erythrocyte membrane protein band 4.1 like 5)
- LARP1 (La ribonucleoprotein 1, translational regulator)
- RAB7A (RAB7A, member RAS oncogene family)
- ITGA6 (integrin subunit alpha 6)
- FTH1 (ferritin heavy chain 1)
- KPNA4 (karyopherin subunit alpha 4)
- MBNL1 (muscleblind like splicing regulator 1)
- RAD51B (RAD51 paralog B)
- UBAP2 (ubiquitin associated protein 2)
- ATAD2 (ATPase family AAA domain containing 2)
- FBXO11 (F-box protein 11)
- ATP1B3 (ATPase Na+/K+ transporting subunit beta 3)
- SLC25A36 (solute carrier family 25 member 36)
- CSNK1A1 (casein kinase 1 alpha 1)
- MYO1E (myosin IE)
- CMSS1 (cms1 ribosomal small subunit homolog)
- GPATCH8 (G-patch domain containing 8)
- PTPRK (protein tyrosine phosphatase receptor type K)
- DLC1 (DLC1 Rho GTPase activating protein)
- PPP2CA (protein phosphatase 2 catalytic subunit alpha)
- OSBPL10 (oxysterol binding protein like 10)
- MICAL3 (microtubule associated monooxygenase, calponin and LIM domain containing 3)
- LOC112694756 (uncharaterized LOC112694756)
- OLA1 (Obg like ATPase 1)
- ANKRD10 (ankyrin repeat domain 10)
- HM13 (histocompatibility minor 13)
- BPTF (bromodomain PHD finger transcription factor)
- TFRC (transferrin receptor)
- ARF1 (ARF GTPase 1)
- SSH2 (slingshot protein phosphatase 2)
- ANKHD1 (ankyrin repeat and KH domain containing 1)
- TCF12 (transcription factor 12)
- DHX9 (DExH-box helicase 9)
- LIMS1 (LIM zinc finger domain containing 1)
